CPC014 HCC515 6H-hy-11006-10.0
Homo sapiens, Enrichr library LINCS L1000 Chem Pert

Set type: genes differentially expressed after treatment with a drug or compound
Resource: https://clue.io/

Up-regulated or higher (42):
HSPA1L ITGB5 GOLGA1 HIGD2A SRCAP IL22RA1 MLLT11 AGL BCAP29 DNTTIP2 EPHA3 XK FMO2 LDLRAP1 ITCH GNB5 SORBS3 PIN1P1 CDK10 ANKRD26 STX1A RASA1 HIGD1B CAPN10 NUP85
ITGB6 NEU2 C5 DHRS7 TJP1 AKR1C2 IFNGR1 EI24 CORO1A ADI1 DNMT3L ARHGAP11A CRY2 AAK1 CAMK2B NFIB DDB2

Down-regulated or lower (55):
ADAM17, ARHGAP25, ATP2B2, AURKA, BAHCC1, BCL7A, BRD4, BTF3, CACNB2, CCDC25, CCL18, CD33, CD6, CMKLR1, CYP51A1, DAXX, DPF2, DYNLT3, EIF3M, EPS8, FAM13A, FAM149B1, GATA3, GPD2, HCG4B,
HNRNPL, HTR3A, IGFBP3, ITCH, ITGA2B, ITGB3, NALF2, NOLC1, NPBWR2, NR2F6, PDE4DIP, PLA2G4A, PMP22, RETREG2, SH3BP5, SMNDC1, TRMT5, TSPAN3, TXNRD1, WASHC3, ZNF783, ZNF787, ZNF79, ZNHIT2, ZNHIT3,
ZNHIT6, ZSCAN12, ZSCAN16, ZYX, ZZEF1
